Organism: Homo sapiens
Source: Harmonizome dataset Tahoe Therapeutics Tahoe 100M Perturbation Atlas
Set type: drug perturbation
Association: gene-drug perturbation associations by differential expression of gene following drug perturbation
Measurement: gene expression by RNA-seq

Increased expression (100):
AKAP12, SERPINE1, ABCA1, IGFBP3, VIM, COL8A1, TRIO, DLG1, VEGFA, TPM3, NFE2L1, PSD3, LOXL2, BHLHE40, NDRG1, B2M, ELL2, DST, CD109, EEF1A1, SFTPA2, KLF7, NHS, MYADM, YWHAQ,
C1D, ADAM17, PPP1R15A, SLC5A3, OPTN, TNIP1, SLC22A23, EZR, GULP1, MYL6, COL1A2, IQGAP1, ARRDC3, FNIP1, MYH9, APP, ARL15, FLNB, SLC6A6, RTN4, UAP1, KMT2E, ENO2, GOLGA4, ATP13A3,
TMSB10, BNIP3, COL4A1, SDC4, COL7A1, SH3BP5, KIF16B, HLA-A, SERPINB6, ZBTB7C, RPS6, CALR, AXL, KCNMA1, AKAP9, SKIC3, WDFY1, DCBLD2, RPS12, DAB2, MMAB, MTCL1, FAM13A, ZEB2, LINGO2,
EEF1G, ZFP36L1, NDST1, SPIRE1, NCOR2, ANO6, ZNF160, CD99, MSN, VEGFC, RHBDF2, TNNT1, SYTL3, SLC39A11, CCDC88A, P4HA2, FRMD4A, TMF1, CLU, PPFIBP1, RABGEF1, PLAUR, RAI1, SHB, YBX1

Decreased expression (100):
- HSPA5 (heat shock protein family A (Hsp70) member 5)
- GAPDH (glyceraldehyde-3-phosphate dehydrogenase)
- SPARC (secreted protein acidic and cysteine rich)
- FSTL1 (follistatin like 1)
- CANX (calnexin)
- CDH13 (cadherin 13)
- SCD (stearoyl-CoA desaturase)
- RIGI (RNA sensor RIG-I)
- CCND1 (cyclin D1)
- FNDC3B (fibronectin type III domain containing 3B)
- HNRNPA2B1 (heterogeneous nuclear ribonucleoprotein A2/B1)
- COL5A2 (collagen type V alpha 2 chain)
- ABI3BP (ABI family member 3 binding protein)
- AHNAK (AHNAK nucleoprotein)
- MAP1B (microtubule associated protein 1B)
- MEIS2 (Meis homeobox 2)
- POTEF (POTE ankyrin domain family member F)
- AGAP1 (ArfGAP with GTPase domain, ankyrin repeat and PH domain 1)
- STAT1 (signal transducer and activator of transcription 1)
- FN1 (fibronectin 1)
- IRF2BP2 (interferon regulatory factor 2 binding protein 2)
- TPT1 (tumor protein, translationally-controlled 1)
- TEAD1 (TEA domain transcription factor 1)
- GNB1 (G protein subunit beta 1)
- VDAC1 (voltage dependent anion channel 1)
- LOC112694756 (uncharaterized LOC112694756)
- NAP1L1 (nucleosome assembly protein 1 like 1)
- MBNL1 (muscleblind like splicing regulator 1)
- LOX (lysyl oxidase)
- SAMD9 (sterile alpha motif domain containing 9)
- PARP14 (poly(ADP-ribose) polymerase family member 14)
- HSP90B1 (heat shock protein 90 beta family member 1)
- S100A10 (S100 calcium binding protein A10)
- SLC38A1 (solute carrier family 38 member 1)
- KCNQ5 (potassium voltage-gated channel subfamily Q member 5)
- SP100 (SP100 nuclear body protein)
- RNF213 (ring finger protein 213)
- FBN1 (fibrillin 1)
- ARF1 (ARF GTPase 1)
- ACTG1 (actin gamma 1)
- MDM2 (MDM2 proto-oncogene)
- CSTB (cystatin B)
- IFI16 (interferon gamma inducible protein 16)
- IARS1 (isoleucyl-tRNA synthetase 1)
- RUNX1 (RUNX family transcription factor 1)
- ZFAND3 (zinc finger AN1-type containing 3)
- RPS24 (ribosomal protein S24)
- SQSTM1 (sequestosome 1)
- NUCKS1 (nuclear casein kinase and cyclin dependent kinase substrate 1)
- AFF4 (ALF transcription elongation factor 4)
- ZNF207 (zinc finger protein 207)
- BRIP1 (BRCA1 interacting DNA helicase 1)
- FLNA (filamin A)
- SLC25A37 (solute carrier family 25 member 37)
- CDK6 (cyclin dependent kinase 6)
- CD44 (CD44 molecule (IN blood group))
- SDK1 (sidekick cell adhesion molecule 1)
- TUBB (tubulin beta class I)
- CALM1 (calmodulin 1)
- RNF216 (ring finger protein 216)
- TAX1BP1 (Tax1 binding protein 1)
- PARD3 (par-3 family cell polarity regulator)
- PTK2 (protein tyrosine kinase 2)
- ADARB1 (adenosine deaminase RNA specific B1)
- ANKRD10 (ankyrin repeat domain 10)
- PDIA3 (protein disulfide isomerase family A member 3)
- LDHA (lactate dehydrogenase A)
- PICALM (phosphatidylinositol binding clathrin assembly protein)
- TAOK1 (TAO kinase 1)
- ERO1A (endoplasmic reticulum oxidoreductase 1 alpha)
- ZNF217 (zinc finger protein 217)
- SUCNR1 (succinate receptor 1)
- SEPTIN7 (septin 7)
- GNB4 (G protein subunit beta 4)
- ERRFI1 (ERBB receptor feedback inhibitor 1)
- HS3ST3A1 (heparan sulfate-glucosamine 3-sulfotransferase 3A1)
- ARID4B (AT-rich interaction domain 4B)
- BMPR2 (bone morphogenetic protein receptor type 2)
- FBXL17 (F-box and leucine rich repeat protein 17)
- EFNA5 (ephrin A5)
- RAB7A (RAB7A, member RAS oncogene family)
- ADAR (adenosine deaminase RNA specific)
- NIPBL (NIPBL cohesin loading factor)
- THBS2 (thrombospondin 2)
- UBC (ubiquitin C)
- RHOBTB3 (Rho related BTB domain containing 3)
- NT5C2 (5'-nucleotidase, cytosolic II)
- ALCAM (activated leukocyte cell adhesion molecule)
- FBXL7 (F-box and leucine rich repeat protein 7)
- CRIM1 (cysteine rich transmembrane BMP regulator 1)
- IFIH1 (interferon induced with helicase C domain 1)
- PCDH7 (protocadherin 7)
- NUFIP2 (nuclear FMR1 interacting protein 2)
- ZSWIM6 (zinc finger SWIM-type containing 6)
- STAU1 (staufen double-stranded RNA binding protein 1)
- IPO9 (importin 9)
- DNAJC1 (DnaJ heat shock protein family (Hsp40) member C1)
- CLTC (clathrin heavy chain)
- HNRNPK (heterogeneous nuclear ribonucleoprotein K)
- PTPN14 (protein tyrosine phosphatase non-receptor type 14)

Set: Daidzin_A-172
Daidzin perturbation in A-172 cell line (Tahoe Therapeutics)
